CPD001 MCF7 24H-fulvestrant-10.0
Homo sapiens, Enrichr library LINCS L1000 Chem Pert

Set type: genes differentially expressed after treatment with a drug or compound
Resource: https://clue.io/

Up-regulated or higher (48):
- ACSF2 (acyl-CoA synthetase family member 2)
- ADCYAP1 (adenylate cyclase activating polypeptide 1)
- ADH5 (alcohol dehydrogenase 5 (class III), chi polypeptide)
- ADRA1A (adrenoceptor alpha 1A)
- AIMP1 (aminoacyl tRNA synthetase complex interacting multifunctional protein 1)
- ASCL1 (achaete-scute family bHLH transcription factor 1)
- BEX4 (brain expressed X-linked 4)
- CA3 (carbonic anhydrase 3)
- CAV2 (caveolin 2)
- CBLL1 (Cbl proto-oncogene like 1)
- CCND2 (cyclin D2)
- CEP76 (centrosomal protein 76)
- CPD (carboxypeptidase D)
- CYP1A2 (cytochrome P450 family 1 subfamily A member 2)
- DYNC1LI2 (dynein cytoplasmic 1 light intermediate chain 2)
- DYRK1B (dual specificity tyrosine phosphorylation regulated kinase 1B)
- EI24 (EI24 autophagy associated transmembrane protein)
- ETV2 (ETS variant transcription factor 2)
- FBXO24 (F-box protein 24)
- FOXM1 (forkhead box M1)
- GABPB1 (GA binding protein transcription factor subunit beta 1)
- GNG5 (G protein subunit gamma 5)
- GRK6 (G protein-coupled receptor kinase 6)
- H3C3 (H3 clustered histone 3)
- HSPA1L (heat shock protein family A (Hsp70) member 1 like)
- HTR5A (5-hydroxytryptamine receptor 5A)
- IFT122 (intraflagellar transport 122)
- IFT81 (intraflagellar transport 81)
- IGKC (immunoglobulin kappa constant)
- IL16 (interleukin 16)
- ITIH4 (inter-alpha-trypsin inhibitor heavy chain 4)
- KAT7 (lysine acetyltransferase 7)
- KHDRBS3 (KH RNA binding domain containing, signal transduction associated 3)
- KIRREL1 (kirre like nephrin family adhesion molecule 1)
- L1CAM (L1 cell adhesion molecule)
- LMO4 (LIM domain only 4)
- MPZL1 (myelin protein zero like 1)
- MYLK (myosin light chain kinase)
- PBX1 (PBX homeobox 1)
- PMEPA1 (prostate transmembrane protein, androgen induced 1)
- PNP (purine nucleoside phosphorylase)
- PROS1 (protein S)
- RAD50 (RAD50 double strand break repair protein)
- TAF1A (TATA-box binding protein associated factor, RNA polymerase I subunit A)
- TJAP1 (tight junction associated protein 1)
- ULK2 (unc-51 like autophagy activating kinase 2)
- WSB1 (WD repeat and SOCS box containing 1)
- ZNF83 (zinc finger protein 83)

Down-regulated or lower (151):
MYL9, IKBKE, BAZ2A, BCL6, BCAT1, ACRV1, ABCC8, EHMT1, DDR1, DDX19A, ARSB, GNB3, TRAM2, RXYLT1, ANXA11, GUCY1A2, BFSP2, AMH, ADM, GPAA1, LAGE3, ASMT, CCL5, FGFR2, HLA-B,
EED, ETF1, DEGS1, PGRMC1, C6orf62, H2BC5, CTSD, GTPBP4, ADRB2, ADAM5, CXCL1, COL4A6, SMARCA4, CCDC33, ARPC2, MICALL1, ATP9A, HOXD10, CHRNG, ASNS, BTK, ALOX12, TCERG1, ALAD, GNPDA1,
KHDC4, ANKRD36BP2, HMGCR, SATB1, GPX7, GABRG2, ESYT1, C2CD2, ANXA5, INPP1, DPY19L2P2, HLF, ATP2B1, FERMT2, BCAP29, GFI1B, LINC01558, CD7, IFNA2, ABCC6, LSR, ARL1, ACTB, PIP4K2B, ARMC8,
ANKHD1, TIMM17B, CNIH1, DUSP3, ELSPBP1, FAM53B, BCLAF1, DNTTIP2, DDX27, CNOT4, GNAS, ANXA3, AKR1C1, ETAA1, HIKESHI, CASKIN2, ADGRB1, ABCD1, ADAM22, TFDP1, FOLH1, ADI1, PTPRC, CD47, RETREG2,
CCT3, DAXX, HADHA, PRKAR1B, CD86, YJU2, ETS2, MEST, AMD1, HLTF, RRN3, PSME2, DDOST, SACK1E, COASY, NALF2, ATP2A3, CARMIL1, ACADL, BAHD1, ZC2HC1C, IL1B, ARNT, CDKL5, CYP17A1,
ATP6V1D, DCPS, AAK1, CCL18, RALA, C8orf44, CHRNA4, ACTL8, FMO2, DRD1, CES3, STAT5B, SGF29, LYN, CASP10, CASP2, ADCY1, ATF7IP, ALOX12B, ANKLE2, EIF4EBP1, EPB41L2, FGF18, POP4, CENPM,
AHCYL2
